LJP006 A549 24H-BMS-387032-10
Homo sapiens, Enrichr library LINCS L1000 Chem Pert

Set type: genes differentially expressed after treatment with a drug or compound
Resource: https://clue.io/

Up-regulated or higher (157):
ACOT7, ADA2, ADAMTS1, ADD3, ADH1B, ADI1, ADIPOQ, ADIRF, ADRB2, ALDH1A3, AOC1, AOX1, ASAP2, ASPN, ATRAID, BEX4, C1orf54, C3, CAMK2N1, CCL18, CCL8, CCP110, CD209, CD47, CDKN1C,
CFB, CFD, CFI, CHMP4A, CHRDL1, COL11A1, COL1A2, COL6A3, CPM, CPVL, CTTN, CXCL12, DBN1, DEPTOR, DNAJC10, DNAJC6, DNM1L, DSP, ECHDC2, ECM2, EFEMP1, EGR1, EIF5A, ENPP2, EXPH5,
F13A1, F3, FABP4, FBLN1, FBN1, FMO2, FOLH1, FOSB, G0S2, GAB2, GATA2, GATA3, GHR, GPNMB, GPX3, GRIA2, HERC5, HLA-B, HLA-C, HLA-DQA1, HLA-DQB1, HNRNPL, ID4, IFI30, IFI6,
IFITM1, IFITM2, IGFBP5, IGFBP7, IGL, IGLL1, ISG15, LAGE3, LEF1, LEPR, LGALS3, LTBP1, MAGEA12, MAGEA3, MAGEA6, MAN1C1, MAOA, MAPK13, MAPT, MDFIC, MDK, MEIS2, MGP, MT1E, MT1F,
MT1G, MT1H, MT1HL1, MT1M, MT1X, MT2A, NDN, NDUFAF3, NGRN, NMU, NTS, OLFM4, OLR1, OPHN1, PAK1, PDE1A, PEG3, PLAT, PLBD1, PLIN1, PLTP, PRDX2, PRKAR2B, PRSS21, PTCH1,
PTPRC, RBP1, REEP5, REG1A, RSAD2, SATB1, SCD5, SELENOP, SERPINA1, SERPINA3, SERPINA5, SFRP1, SLC35A3, SLIT2, SMARCA4, SSR4, STC1, TEK, TF, TFAP2A, TGFBR3, TKTL1, TNC, TNFSF10, TPD52,
TPGS2, TSPAN7, TTC3, VTCN1, WSB1, ZNF586, ZSCAN18

Down-regulated or lower (77):
- ADGRG2 (adhesion G protein-coupled receptor G2)
- ADO (2-aminoethanethiol dioxygenase)
- ADORA2B (adenosine A2b receptor)
- AKR1B10 (aldo-keto reductase family 1 member B10)
- AKR1C3 (aldo-keto reductase family 1 member C3)
- ALDH1A1 (aldehyde dehydrogenase 1 family member A1)
- ALDH3A1 (aldehyde dehydrogenase 3 family member A1)
- ALDH3A2 (aldehyde dehydrogenase 3 family member A2)
- ARHGEF3 (Rho guanine nucleotide exchange factor 3)
- ASCC3 (activating signal cointegrator 1 complex subunit 3)
- ATP1B1 (ATPase Na+/K+ transporting subunit beta 1)
- ATP6V1D (ATPase H+ transporting V1 subunit D)
- AURKA (aurora kinase A)
- B4GALT5 (beta-1,4-galactosyltransferase 5)
- BAD (BCL2 associated agonist of cell death)
- BAG3 (BAG cochaperone 3)
- BLMH (bleomycin hydrolase)
- BTG1 (BTG anti-proliferation factor 1)
- CANT1 (calcium activated nucleotidase 1)
- CCNA2 (cyclin A2)
- CDC25B (cell division cycle 25B)
- CDC42EP3 (CDC42 effector protein 3)
- CDC42EP4 (CDC42 effector protein 4)
- CEACAM5 (CEA cell adhesion molecule 5)
- CEACAM6 (CEA cell adhesion molecule 6)
- CEMIP (cell migration inducing hyaluronidase 1)
- CRK (CRK proto-oncogene, adaptor protein)
- CTBP2 (C-terminal binding protein 2)
- DDIT4 (DNA damage inducible transcript 4)
- DICER1 (dicer 1, ribonuclease III)
- DKK1 (dickkopf Wnt signaling pathway inhibitor 1)
- DNAJB1 (DnaJ heat shock protein family (Hsp40) member B1)
- DPYSL2 (dihydropyrimidinase like 2)
- DUSP3 (dual specificity phosphatase 3)
- EIF1 (eukaryotic translation initiation factor 1)
- EIF5 (eukaryotic translation initiation factor 5)
- FABP7 (fatty acid binding protein 7)
- FCGBP (Fc gamma binding protein)
- GLOD4 (glyoxalase domain containing 4)
- GPX2 (glutathione peroxidase 2)
- HMOX1 (heme oxygenase 1)
- HOPX (HOP homeobox)
- HPGD (15-hydroxyprostaglandin dehydrogenase)
- HSPA1A (heat shock protein family A (Hsp70) member 1A)
- HSPA2 (heat shock protein family A (Hsp70) member 2)
- HSPA6 (heat shock protein family A (Hsp70) member 6)
- HSPA8 (heat shock protein family A (Hsp70) member 8)
- ID2 (inhibitor of DNA binding 2)
- IGFBP4 (insulin like growth factor binding protein 4)
- IL1R2 (interleukin 1 receptor type 2)
- JMJD6 (jumonji domain containing 6, arginine demethylase and lysine hydroxylase)
- MAP7 (microtubule associated protein 7)
- MB (myoglobin)
- MTUS1 (microtubule associated scaffold protein 1)
- MYBPC1 (myosin binding protein C1)
- MYO10 (myosin X)
- NOP56 (NOP56 ribonucleoprotein)
- NUP62 (nucleoporin 62)
- ORC1 (origin recognition complex subunit 1)
- PCNA (proliferating cell nuclear antigen)
- PLCXD1 (phosphatidylinositol specific phospholipase C X domain containing 1)
- POLE2 (DNA polymerase epsilon 2, accessory subunit)
- RAB4A (RAB4A, member RAS oncogene family)
- RAE1 (ribonucleic acid export 1)
- RASSF2 (Ras association domain family member 2)
- RGS2 (regulator of G protein signaling 2)
- SFN (stratifin)
- SLC16A3 (solute carrier family 16 member 3)
- SLC38A2 (solute carrier family 38 member 2)
- SPINK1 (serine peptidase inhibitor Kazal type 1)
- TIMM9 (translocase of inner mitochondrial membrane 9)
- TMEM97 (transmembrane protein 97)
- TNFRSF1A (TNF receptor superfamily member 1A)
- TOB1 (transducer of ERBB2, 1)
- TOP2A (DNA topoisomerase II alpha)
- TRIB3 (tribbles pseudokinase 3)
- TSKU (tsukushi, small leucine rich proteoglycan)
